Organism: Homo sapiens
Source: Harmonizome dataset Carcinogenome Chemical Perturbation Carcinogenicity Signatures
Set type: small molecule perturbation
Association: gene-small molecule perturbation associations by differential expression of gene following small molecule perturbation
Measurement: gene expression by L1000 assay

Increased expression (10):
- IGHMBP2 (immunoglobulin mu DNA binding protein 2)
- ADGRE5 (adhesion G protein-coupled receptor E5)
- FSD1 (fibronectin type III and SPRY domain containing 1)
- CXCR4 (C-X-C motif chemokine receptor 4)
- MELK (maternal embryonic leucine zipper kinase)
- WDR7 (WD repeat domain 7)
- XPO6 (exportin 6)
- NETO2 (neuropilin and tolloid like 2)
- LOC100533997 (MAGEA10-MAGEA5 readthrough)
- BATF3 (basic leucine zipper ATF-like transcription factor 3)

Decreased expression (17):
BAG3, HAT1, TRAPPC3, SDC1, TLE1, PPP2R5E, COL8A2, BPHL, SUPV3L1, G3BP1, VAT1, PSMB8, NGRN, ATP11B, PSMB9, COG7, TDP2

Gene set: CRCGN017_MCF10A.TP53.M_24H:A08
acetohexamide 33.57 um perturbation at 24 h in MCF10A.TP53.M (Carcinogenome)
